Gene set: CPC006 PC3 24H-salermide-120.0
Species: Homo sapiens
Database: Enrichr library LINCS L1000 Chem Pert
Set type: genes differentially expressed after treatment with a drug or compound
Resource: https://clue.io/

Up-regulated or higher (228):
ABCA5, ABHD2, ACAP1, ADCY2, ADH5, ADRA2A, ADRA2B, ADRA2C, AFP, AGO2, AK2, ALDH1L1, ALDH3A2, ALG8, AMDHD2, ANP32A, ANXA2P2, AOX1, AP1S1, AP2S1, APBB2, APMAP, APOE, AQP1, ARHGAP28,
ARHGEF6, ARID1A, ARID5B, ARIH1, ARIH2, ARL4C, ASB4, ASRGL1, ATP11A, ATP1B1, ATP2B1, ATP2C1, ATP5F1D, AZGP1P1, BAHCC1, BAP1, BCKDK, BCL10, BCL7C, BCR, BTD, C2CD2L, C2CD5, C5, CA14,
CACNA1I, CACNG4, CACNG5, CAPG, CASKIN2, CASP6, CAT, CAV1, CAV2, CBLL1, CCDC25, CCDC6, CCHCR1, CCL25, CCND2, CD244, CD59, CDC14A, CDC14B, CDC40, CDH3, CDHR1, CEP104, CEP76, CHAF1A,
CHKB, CHMP4A, CLDN7, CLIP1, CLN3, CMAS, CNTN1, COL8A2, COX16, CPD, CRCP, CSTF2T, CTBP1, CYTH1, DCAF11, DCTD, DDX28, DDX31, DICER1, DLG4, DNAH6, DNAI2, DPM2, DPT, DR1,
DSTN, DTNA, DYNLT1, E2F2, EDA, EIF1AX, EIF3K, EMC7, ENDOU, ENTREP3, EPHX2, EPOR, ERLIN1, ESR1, EXD3, F3, FBXL12, FOSL2, FOXM1, FOXRED2, FZD3, GABRA3, GABRB3, GEMIN4, GOLGA1,
GPC4, GPR107, GPR22, GRIK1, GRWD1, GZMA, H2BC4, HADH, HEY1, HIC2, HIGD1B, HIGD2A, HLA-C, HNF4G, HNRNPDL, HSD17B11, HUS1, ICA1, ICOS, IGHM, IKZF1, IRS4, ITGB1BP1, ITGB3, ITGB5,
ITGB6, JAK1, JPT2, JUN, LAP3, LDB1, LOC400084, MAGED2, MAIP1, MAPK1IP1L, MARS1, MAU2, MCM3, MLEC, MNAT1, MPIG6B, NALF2, NOP14-AS1, NPAT, NPC1, NPEPL1, NPHP1, NPR2, NQO2, NR3C1,
NUBP2, OSBPL1A, PAX4, PHKB, PIGC, PKLR, PLCE1, PNP, POLD4, PPP1R14B, PRDX1, PSIP1, PTK2B, PTPRC, PTPRJ, PWP1, RAD50, RAD51C, REEP4, RFPL2, RGS5, RNGTT, RPA1, RREB1, RTN3,
SLC27A3, SMC1A, SMNDC1, SOX11, STK10, SYK, TAF1A, TAF4, TALDO1, TANC2, TAX1BP1, TBC1D1, TIMM13, TIMM8A, TIMP3, TMEM97, TRAPPC3, TSKU, UBE2C, UBQLN2, UNC93B1, VWA7, WASHC3, WNT7A, WSB1,
WSB2, ZNF148, ZNF512B

Down-regulated or lower (278):
RECK COL18A1 LYRM1 ADCY2 ASB8 CLDN18 CSPG4 CHST3 DLG4 ALOX5 NUS1P3 GFPT1 CACNA1C H2BC5 GAPDH CAPRIN1 BMP7 CES3 ATP6V0A1 AMH DUSP7 BAIAP2 KIF14 APPBP2 HOXD11
EYA2 COL4A6 ATP8B4 CSNK2A1 STAT5B GPX7 GOLGA7 CABP1 FRAT2 AK2 HLA-DMA ATIC TIMM17B ADGRB3 MCOLN1 APOA1 CYP2A7P1 GNL2 CD164 ATXN7L1 GML ACTR5 FLT3LG DNPEP CAPN3
PIK3C3 EVA1B ADAM22 DRG1 FEV FOXO4 OXCT1 MAPKAPK2 ALAD COG7 RAB31 CEACAM5 ADO BCAP29 ARMC8 AURKA CDH8 TRIM2 COX11 FRMD8 ZC2HC1C GFI1B ANO10 CD320 ANKRD27
GOLPH3 ZYX GPR161 COCH FUT9 C2 ARHGEF40 RAI14 DDX27 DAXX DCAKD BDH1 ATP6V1D CCNK AGGF1 DBN1 C19orf53 ANAPC5 NRAS H2BC8 H2AC8 DDX3X ABCG1 GPATCH3 JMJD6
DUSP3 CDH18 CNOT4 FGF18 FLAD1 ADAMTS2 EIF4G1 PCM1 CASP7 FASTK DCAF7 FBXW4P1 MAP4K4 BHLHE40 ADK CHL1 GUCY1A2 GATA3 RAB5IF AMD1 H2AC6 HLA-DOA PTK2 ZZEF1 GMIP
AIF1 GZMK C1GALT1 BAHD1 GMPR2 CD86 NENF EGFR GARNL3 CCNL2 ATF1 ZDHHC6 PHGDH ABCC8 CDKL3 ATN1 COX7A2 CDC6 EPB41L1 RPN1 HNRNPH2 CALD1 GK FUBP1 CLPP
TFDP1 ARF4 ANXA3 CDC16 CDC14A APAF1 NISCH CASK CTTN IQGAP1 ACAT1 GAL HFE EBP ARMCX5 CDK6 APC2 CACNA1I FOLH1 FH CD84 SMC4 IL1B ADAM5 CDKL5
COL10A1 CTSE FGFR3 DLGAP5 ACTB HRK CD47 FXYD6 ASGR2 HTR3A ZNF500 HROB COPB2 CAPNS1 RRN3 COX7B ABCD1 GABRP DNASE2 GAB2 FERMT2 DYNLL1 DLK2 ABCC6 VAT1
HPCAL4 APC CYP2C9 COL5A1 NUP133 AMBN HNRNPH3 MARCKS FCAR GPM6A FXYD3 FGFR2 EIF4ENIF1 ADCK2 ASB1 RUVBL1 CACNA1S LINC01565 FDFT1 CCL22 DEGS1 GADD45B KDSR LSR CLU
RNH1 HAMP WASF3 HESX1 COPE PSME2 GNB1 ATP5MJ B4GALT7 RMC1 GRN SACK1E ARL1 ZSCAN16 TRPV6 CLN3 EMC9 MIA2 CHRNE CD27 BMAL1 GRK3 GAP43 GRM4 BCAR3
FOXK2 ELP5 PIK3R4 ERAP1 APOC4 EXOSC2 CYB5R4 ZSCAN12 CCDC144A EED ADAM3A INO80D EPHA4 MYL9 FAM53B BTN3A1 IKBKE ARHGEF12 BCAT1 HSD17B12 GTF2A1 BCL6 DDR1 APRT ADH1B
CDC5L CDC14B CDC42
